# TRPM2 knockdown 96h A375

Organism: Homo sapiens
Source: Enrichr library L1000 Kinase and GPCR Perturbations
Set type: genes differentially expressed after knockdown, knockout, mutation or overexpression of the named gene
Resource: https://clue.io/

Up-regulated or higher (300):
AAGAB, ACR, ACRV1, ACTN3, ADAMTS6, ADCY9, ADCYAP1R1, ADGRG6, AGPAT4, AGRP, AIMP2, AKT2, ANKMY1, AP5Z1, APBA3, APEX1, ARHGDIA, ARHGEF15, ATP4A, ATXN7L3B, ATXN8OS, AVP, BAIAP2L2, BYSL, C22orf31,
C8ORF60, CA11, CAMTA2, CBLIF, CBY1, CCT8L2, CCZ1, CDADC1, CDCA4, CDCP1, CDK2AP1, CDON, CEBPB, CELF1, CEMIP, CENPB, CEP63, CEP68, CFAP74, CHD7, CHRNA1, CHRNE, CNNM2, COL11A2, COLEC12,
COQ4, CRHR2, CSGALNACT2, CTAGE1, CUEDC1, CUL7, CYP2F1, DAPK3, DCAF4, DDR1-DT, DDX42, DET1, DGCR5, DHDDS, DHODH, DHRS12, DIPK2B, DIS3, DISC1, DNAJC15, DNAJC4, DRC3, DTNB, DYNC2I1, EBLN2,
EIF3A, EPM2A, ERCC2, ETV3, FAM50B, FBL, FBP2, FBXL12, FCF1, FGF22, FN3K, FNDC8, FYCO1, FZD10, GABRA4, GATAD1, GDF11, GIT2, GNA11, GON4L, GOSR2, GPR3, GPX5, GRIA1, GRM6,
GUCY1A2, H1-1, H2AP, H3C6, HHIPL2, HILPDA, HLCS, HOXB3, HYDIN, IDH3B, IFNA14, IQCK, IVD, JHY, JRKL, KCNA1, KCNA10, KCNC1, KCNIP2, KCNJ10, KCNJ14, KEL, KIAA1654, KLF17P1, KLHL12,
KLHL28, KLHL35, KPTN, KRT33A, LATS1, LCN1, LCOR, LDB1, LGI2, LHCGR, LHX3, LILRA5, LOC100131825, LOC100506571, LRP1B, LRP3, LRRK1, MAPK8IP3, MASP2, MATN3, MCM3AP, MED28, MEPE, MGC2752, MGC2889,
MLST8, MR1, MRM3, MRPL46, MST1L, MYC, MYH14, MYL4, MYO1B, MYO9B, NBR2, NDUFS7, NEUROG1, NFKBIE, NFYA, NME6, NRXN3, OCLM, OGFR, OPN1SW, OR11A1, OR12D3, OR1E1, OR1F2P, OR2H2,
OR2S2, OR7A17, OR7E24, OR7E36P, OVOL1, OXCT2, OXLD1, PAX1, PDE1B, PEF1, PFKL, PGPEP1, PGS1, PHKA2, PIDD1, PKN2, PLA2G10, PLEKHH3, PLSCR2, POLRMT, PPP4R4, PPP5C, PPP6R2, PREX2, PSG11,
PSTPIP1, PTMA, PTPN14, PYGM, RAD52, RAPGEF1, RASGRP2, RCVRN, RGS12, RHOH, RHOQ, RPL23A, RPL23AP53, RPL3L, RPS14, RPS24, RPS25, RRAGC, RRBP1, RREB1, RRH, RUSC2, RUVBL2, RWDD2A, RXFP3,
SAG, SAMD4A, SCAP, SEC14L3, SEMA4F, SERPINA1, SEZ6L, SLC11A1, SLC12A4, SLC13A4, SLC25A10, SLC5A4, SLC6A5, SOHLH2, SORCS3, SPMAP2, SSTR1, ST14, SUGP1, SUPT6H, SYNGR4, SZT2, TAF4B, TAF6L, TAP2,
TAS2R16, TBL3, TCEAL4, TCP11, TEX261, TF, THAP3, TIMM50, TMEM8B, TNFRSF8, TNK2, TNNI3K, TOB2, TOPORS, TPSAB1, TRBC2, TRHR, TTC4, TTLL1, TTLL4, TUT7, UBE3A, UBFD1, ULK4, UPF3A,
VAV2, VPS50, WDR73, WFDC8, XCR1, YIPF4, ZBTB22, ZBTB40, ZC3H7B, ZDHHC17, ZFR2, ZKSCAN5, ZKSCAN8, ZNF137P, ZNF154, ZNF202, ZNF217, ZNF287, ZNF3, ZNF506, ZNF573, ZNF667, ZNF696, ZNF79, ZNF839

Down-regulated or lower (300):
MAPK1IP1L, TIMM10B, KIF22, LAMA2, ZZEF1, PSME3, GOLGA2P5, CFAP70, NSD1, KCNQ3, ESPL1, TBX5, ASPM, TMEM106C, VPS54, UTP3, GLE1, SRPRA, GDI2, CUL5, GSTM2, CLOCK, NDUFS1, PNLIP, RASSF7,
PGRMC1, SIGLEC8, ECD, P2RX5, CYP3A4, CRISPLD2, DUS4L, UFSP2, NCAPD3, FAM168A, TM9SF2, ADAM10, USO1, MELTF, CMPK1, KLRK1, COASY, MVK, PEX3, LRRFIP2, COL14A1, DNAJB12, POU4F1, FZR1, AARS1,
MTUS1, UBE2D4, APOBEC1, STAM, CCDC28B, ASTN1, LYSET, FOLR2, HSD17B11, STK24, POM121, ELP6, TBC1D5, SSH3, DSG2, APTX, CLASP1, S100A6, SIRT3, ARL8B, RALGDS, KIT, VPS13D, PADI3, TPGS2,
MINDY2, CALCB, WAS, BTD, LIMS1, ANK1, CUL2, PIK3CA, GLB1L, CENPA, MOB1A, ANXA7, PIGN, TSPO2, FOXN2, NKX6-1, PSMB8, TCTN3, IFI16, ADGRE2, CENPN, KLHL7, NCAPD2, HERC3, CCDC59,
PARPBP, SLC35B1, KMT2D, DLG4, SORD, COX8A, ITGB5, PPIA, ZNRF4, TBC1D13, DPH5, LMX1B, DYNC1LI1, LOC730101, CD5L, TMEM39B, CCT5, DSTYK, TUBD1, LRP10, DAZAP2, TBX4, SLC8B1, CRTAP, LOC157627,
SYN3, COX16, EXOC5, ACBD3, POLR2K, MAP2K4, SIGIRR, CLEC1A, MTMR2, RPS6KB1, MUC7, REEP5, VOPP1, ATP6V0B, GSTM1, KIF15, BICD2, OR12D2, APPBP2, COX11, AP3B1, KLHDC2, ALDH1A1, HMGB1, NR1H3,
METTL16, VIPR1, ASF1B, NDUFAF7, CDK13, SARS2, SDHB, LFNG, LEF1, DNAJC9, TOR1A, RDH8, TMEM50A, SNRPD3, ARAP1, ARID4B, ZNF226, FFAR2, E2F1, MGST2, MTERF1, RUSC1, NFE2, SH3TC2, GPR153,
ATAD5, DNM1, WDHD1, TUBA1A, SCNN1G, JAK2, BCORL1, SEC31B, GIPC1, MINDY1, UBE2A, STUB1, MTNR1B, PIK3C2B, CDC42EP4, LMTK2, OGG1, CRIPT, HEATR3, COX10, ZNF207, CLEC11A, TASP1, ZNF45, AHCTF1,
LHPP, C1QB, GAPVD1, BLTP3B, ROM1, GGT1, SMG7, ZNF480, ANKHD1, CACYBP, RFC2, ELOVL1, WAPL, CARHSP1, BCAN, TIMELESS, ADNP2, COG2, PIGK, NDRG4, LYN, MRPS2, RUNX2, ZBTB14, ATP5F1C,
EMD, ATXN7L1, FGF23, MAPK1, GPT, DCTN5, PAK4, C1S, SRP72, TM9SF3, NR2F1, DNAJB2, ACAT2, PRKCA, PPARG, TBKBP1, PNPLA2, BAZ2A, RNH1, VTI1B, RPN1, EXOG, CCND3, PSMD5, AHCYL1,
BCL7B, DUT, CHMP1A, CLCC1, MKLN1, PYROXD1, PLEKHA8P1, MINAR1, SNRPA, DSCC1, MRC2, WRAP73, ORC4, CEPT1, ZSWIM8, PGAP2, PPIP5K1, MGAT4C, SLC9A2, PGLYRP4, GLMN, MYOD1, KRT15, NEK2, SREBF2,
SCCPDH, SLC25A14, KLK13, KMO, DLEU1, RNF111, PROSER1, SNPH, PDE4D, PITPNA, DDX47, COG4, ZSWIM1, FLT3LG, PIGC, KLF12, RAB3A, LOC100129648, PLXNB3, MPL, CTDSPL, C2CD5, GRK6, SCGB2A2, THRA
